Organism: Mus musculus
Source: Enrichr library Gene Perturbations from GEO
Set type: genes differentially expressed after knockdown, knockout, mutation or overexpression of the named gene
Resource: http://www.ncbi.nlm.nih.gov/geo/

Up-regulated or higher (302):
Zwint, Smad4, Uba52, Ccng1, Pprc1, Rpl4, Anp32b, Trim28, Rtn4, Slc2a3, Bud31, Fndc3c1, Nfyc, Sycp3, Tma7, Ppp2r1a, Dusp6, Cbfb, Srsf5, Gm4076, Pdcd10, Vim, Lpar6, Rbmxl1, Gm12191,
Mat2a, Sptan1, Srrm2, Rap1a, Nudcd2, Rpl35, Rpl9, Actc1, Basp1, Gm3373, Gm13363, Wnk1, Eif4h, Strn3, Nme2, Cdh1, Gnai3, Myh10, Ajuba, Gm10335, Lrp2, F2rl1, Gbp2b, Eif2s2, Csnk1a1,
Morf4l1, Serpinh1, Hspa8, Rbm7, Mrpl39, Rpl17-ps9, Tmem165, Bex1, Rpl7a, Myadm, Impdh2, Ammecr1l, Hsp90ab1, Rpl3, Cul4b, Dsp, Ctbp2, Tsr1, Vcl, Eif3f, Arid1a, Krt8, Pabpn1, Calm2, Morf4l2,
Gm16409, Kpna2, Rnps1, Tuba1b, Amd1, Cdk2ap1, Eif2s1, Cul1, S100a6, Plin2, Hnrnpc, Lpp, Ythdf2, Plekhg2, Ociad1, Fgfbp1, Rpsa, Tceal9, Srsf2, Thbs1, Rac1, Gm16233, LOC100503055, Ca2, Cop1,
Gm2897, Abracl, Tpm4, H3f3b, Pcbp1, Rpl18a, Eif3j1, Fat1, Ctnnb1, Timm23, Hsph1, Gnl2, Noct, F2r, Prom1, Rpl27, Wsb1, Tpt1, Tmsb4x, Ctnna1, Larp1, Eif1, C1qbp, Rap1b, Sem1,
Dnaja1, Clu, Psmc2, Rab5a, Rps20, Hnrnpab, Morf4l1-ps1, Actb, Pcbp2, Myl12a, Gm13430, Clptm1l, Sgk1, Sfpq, Gbp2, Cnn2, Chordc1, Ube2d2a, Nae1, T, Adgrl2, Cnn3, Tceal8, Ubc, Ubb-ps,
Plp2, Rps6-ps4, Hmgn2-ps1, Tjp1, S100a11, Rapgef2, Pabpc1, Ddx17, Eif3g, Rpl23, Gm10268, Lasp1, Tra2b, Calr, Ccn2, Lrpap1, Rps23, Rps11, Phlda1, Tpm1, Rps28, Slc2a1, Fscn1, Asf1a, Trp53inp1,
Cdk8, Mak16, Actn1, Bex4, Znhit6, Ssr3, Fem1b, Gm3150, Rps17, Uqcrc2, Cald1, Serp1, Ccnl1, Gm8225, Eif3i, GM19420, Lgals1, Vbp1, Sfr1, S100a10, Wasf1, Srsf7, Tuba1a, Gnas, Prtg,
Rps18, Tax1bp3, Rpl23a, Rps3a1, Cxxc5, Larp7, Fgf5, Anxa3, Fnta, Hmgn1, Rtraf, Pawr, Tsc22d1, Rpl14, Dcaf12l1, Tomm20, Ran, Rps4x, Eif3e, LOC100044627, Wdr3, Ddx5, Taf9, Ythdc1, Abcg2,
Rab6a, Rheb, Rpl15, Mapk1ip1l, Actg1, Phlda2, Rps14, Slc25a3, G3bp2, Rpl22, Rab5if, Akap12, Acta2, Wdr77, Gja1, Tmem88, Dhx15, Tubb6, Rbbp7, Fundc2, Eif3a, LOC100045866, Ddx39a, Rpl26, Kdm1a,
Tagln, Hspa5, Sall4, Enc1, Ei24, Gdi2, Cd164, Cd81, Ptpn12, Spin1, Utp3, Otud6b, Rpl31-ps17, Cfl1, BC094435, Ddx3x, Rpl39-ps1, Mrfap1, Krt18, Igfbp2, Cct5, Gm7334, Nudt4, Rps13, Ppp2ca,
Eomes, Cited2, Larp4b, Mtcl1, Rps26, Arpc2, Gm5805, Tab2, Hnrnpa2b1, Ero1a, Cst3, Rbms1, A430108E01RIK, Gm6788, Atp5pb, Reep3, Ndufb11, Fkbp9, BC023829, Srsf3, Ints5, Cct6a, Rps16-ps2, Sparc, Rpl5,
Zc3h11a, Eef1b2

Down-regulated or lower (298):
2410006H16Rik Acly Ahcy Akr1b1 Aldoa Alyref2 Apex1 Arl6ip1 Arln Atp5f1a Atp5f1b Atp5f1e Atp5mc2 Atp5mc3 Atp5me Atp5mf Atp5mj Atp5pd Atp5po Atp6v0d1 Atp6v1f Banf1 Bax Bex3 Birc5
Bnip3 Bsg Btf3 Canx Ccnb1 Cct7 Cct8 Cdc37 Cdk1 Chchd10 Chchd2 Cks2 Clk1 Cops6 Cox4i1 Cox5b Cox6a1 Cox6c Cox7a2 Coxfa4 Dctpp1 Ddit4 Dek Dnmt3b Dnmt3l
Dppa4 Dppa5a Dpy30 Dynlt1a Echs1 Eef1d Eef2 Eif3k Eif4a1 Eif4b Eif5a Elob Eno1b Erdr1x Erh Exosc7 Fabp5 Fau Fbl Fbxo5 Fdps Fkbp4 Fth1 Ftl1 Ftl2-ps
Galk1 Gapdh Gas5 Get3 Gldc Glo1 Gm10221 Gm10269 Gm10709 Gm11847 Gm12508 Gm16374 GM20253 Gm2710 Gm5643 Gm9790 Gng3 Got1 Gpi1 Gpx1 Gpx4 Gsta4 Gstp1 H2ac23 H2az2
H3f3a H3f5 Hat1 Hint1 Hk2 Hmgb1 Hmgb1l Hmgb2 Hmgcs1 Hnrnpa1 Hnrnpf Hsp90aa1 Hspd1 Ifitm1 Ifitm2 Ifitm3 Isyna1 Kars1 Klhl13 L1td1 Ldha Ldhb LOC100047604 LOC100048552 Lsm4
Lsm5 Mcm7 Mdk Mif Mkrn1 Mrpl12 Mrpl18 Mrpl24 Mrpl42 Mrps16 Msh2 Msh6 Msmo1 Mt1 Mt2 Myl6 Naca Nasp Ndufa2 Ndufa3 Ndufa6 Ndufa7 Ndufc1 Ndufs2 Ndufs6
Ndufv3 Nedd4 Nedd8 Nhp2 Nme1 Nop10 Nsun2 Nt5dc2 Nucleolin Nudc Nutf2 Oaz1-ps Ost4 Otx2 Paics Park7 Pbdc1 Pcna Pdia3 Pfkl Pfn1 Pgam1 Pgk1 Phb1 Phc1
Pim2 Pkm Pmm1 Polr2i Pou5f1 Ppia Ppid Ppp1ca Ppp4c Prmt1 Prps1 Psat1 Psma4 Psma7 Psmb2 Psmb3 Psmb5 Psmb6 Psmb7 Psmc3 Psmc5 Psmd8 Ptch1 Ptges3 Ptma
Qdpr Ranbp1 Rars1 Rcc2 Rfc5 Rhox5 Rpa1 Rpl10 Rpl10a Rpl11 Rpl12 Rpl13 Rpl13a Rpl14-ps1 Rpl17-ps10 Rpl19 Rpl22l1 Rpl24 Rpl32 Rpl36 Rpl36al Rpl36a Rpl37a Rpl38 Rpl41 Rpl8
Rplp0 Rplp1 Rplp2 Rps10 Rps12 Rps15 Rps18-ps6 Rps19 Rps2 Rps24 Rps25 Rps27l Rps4l Rps5 Rps6ka6 Rps7 Rps9 Rrm2 Ruvbl2 Sap30 Sars1 Sdhb Tdh Sec61g Selenoh
Set Sinhcaf Skp1 Slc25a5 Slc7a3 Snhg3 Snrpd1 Snrpd2 Snrpd3 Snrpe Snrpf Snrpg Snx2 Sqle Srm Srsf1 Stip1 Stmn1 Supt16 Syce2 Taldo1 Tars1 Tbcb Tecr Tfrc
Timm13 Tpi1 Trh Tuba4a Tubb5 Twf2 Txn1 U2af1 Ube2c Ube2s Ube2t Ubxn1 Uchl3 Uhrf1 Upp1 Uqcr11 Uqcrh Usp28 Vcp Ywhae Zfas1 Zfp600

Gene set: Neurog3 OE mouse GSE3653 sample 1658
Study: GSE3653
